Gene list: BA-66-BL56_1uM
Species: Homo sapiens
Database: Harmonizome dataset NIBR DRUG-seq U2OS MoA Box Gene Expression Profiles
Description: Dose=1uM, 1-(3-Hydroxy-5-(thiophen-2-yl)phenyl)-3-(naphthalen-2-yl)urea, frizzled-4 anatagonist targeting FZD4 (Novartis, 90478321)
Link: https://pubchem.ncbi.nlm.nih.gov/compound/90478321
Set type: drug perturbation
Association: gene-drug perturbation associations by differential expression of gene following drug perturbation
Measurement: gene expression by RNA-seq

Increased expression (2):
TMSB10 DRC3
